Organism: Homo sapiens
Source: CM4AI KOLF21J CRISPRi Gene Perturbation Atlas, Harmonizome

Up-regulated genes (283):
ABCA2, ABCC2, ABCC6, ABCC8, ACP6, AHNAK, AHSP, ALAS2, ALDH1A3, ANGPTL3, ANGPTL4, ANGPTL7, APBA1, APOA1, APOL2, AQP7, ARHGAP36, ARL11, ARMH4, ASCL2, ATF5, ATP6V0A2, ATXN7L2, B4GALT1, BAAT,
BACH2, BARX1, BCAN, BCO1, BDNF, BHLHE40, BLOC1S3, C10orf143, C10orf53, C1orf141, C2, C3orf49, CA2, CABP4, CACNG5, CARMIL2, CBFA2T3, CCDC83, CCDC92, CD1D, CD38, CD79A, CDH18, CDH24, CFAP126,
CFAP144, CHD3, CHTF8, CLDN23, CLIC4, CLVS2, COL12A1, COL13A1, COL16A1, COL5A3, CPS1, CXCR2, CYP2C18, CYRIB, DCAF12L2, DCDC2, DDIT4, DHPS, DLL1, DMRT2, DNAH3, DNAH5, DNAJC13, DSN1, EBF2,
ECEL1, EDAR, EFCAB7, EID3, EIF2B2, ELAVL2, EMCN, ENPP4, EPO, F3, FAM124B, FAM78A, FBXL5, FBXO24, FBXO48, FCAR, FER1L5, FERRY3, FRRS1, GADD45B, GCNT7, GDF6, GJA9, GLI4, GOLGA6L10,
GOSR1, GP1BB, GPALPP1, GPC1, GPKOW, GPR108, GRK7, GSTA1, GTF2A1L, H2BC21, H3-7, H4C9, HCK, HNRNPUL1, HTR1E, ICAM1, IFI16, IFI6, IGSF10, IL11, IL1B, IL23A, IP6K1, IQUB, IRX3,
ISL2, IZUMO4, KCNA3, KCNE2, KCNG2, KCNH5, KCP, KDM6B, KHNYN, KIFAP3, KLHDC8B, KLRD1, KRTCAP2, KRTDAP, LAMA4, LCA5L, LEMD1, LGALS2, LGR6, LIMD2, LMOD2, LPXN, LRRC24, LRRC61, LRRK1,
LSG1, LXN, MAP4K1, MARCHF3, MBD6, MBOAT7, MDGA1, MEIKIN, MEIS1, METTL27, MFNG, MMP3, MYC, MYH11, MYH2, MYMX, NAALADL1, NANP, NCBP3, NDNF, NFIC, NGEF, NHLH1, NPHS1, NPIPA9,
NPY, NRIP2, NRIP3, NTN1, NTRK3, NUTF2, ODAD1, OR2A42, ORC4, PAQR6, PARP9, PCDHA9, PCDHGA5, PDE3B, PEBP4, PGF, PKP3, PLCZ1, PLD1, PLK5, PNISR, POU3F2, PRDM12, PRODH, PRRT1B,
PSD, PSD4, PTGER4, PTGES, PTH, PWWP3B, PXDC1, PYGO1, QPCT, RAB33A, RAB35, RAG2, RAMP3, RASSF6, RELL2, RELN, RGPD5, RHOU, RP1, SCTR, SERF1A, SH2D7, SHANK3, SHCBP1, SIDT1,
SLC11A1, SLC26A3, SLC3A1, SLC7A10, SLCO2A1, SLITRK3, SMC3, SMKR1, SNAP91, SNAPC1, SOWAHC, SPAG1, SPATA45, SPRED2, STPG4, SYNGR4, SYPL2, TAC3, TBC1D10A, TGFBR3L, TIPE3, TLE4, TLR3, TLR5, TMBIM1,
TMC4, TMEM144, TMEM154, TNR, TP53INP1, TRMT6, TRPM8, TSHR, TSPAN15, TTLL11, TUBA4B, TUBGCP6, TUFT1, TYROBP, UBAP1L, UBE2J2, UGT2B11, UNC5CL, USP26, WFDC3, XKR5, ZBTB32, ZKSCAN4, ZNF175, ZNF18,
ZNF256, ZNF391, ZNF524, ZNF543, ZNF547, ZNF563, ZNF582, ZNF730

Silenced gene: IARS1
